# SGPP2

Organism: Homo sapiens
Source: Enrichr library LINCS L1000 CRISPR KO Consensus Sigs
Set type: genes differentially expressed after knockdown, knockout, mutation or overexpression of the named gene
Resource: https://maayanlab.cloud/sigcom-lincs/#/Download

Up-regulated or higher (243):
ADM, AFF4, AGAP1, ALOX5, ALOX5AP, AMOTL2, AMPD3, ANGPTL2, ANXA3, AOPEP, AQP3, AREG, ASNS, ASS1, ATF3, AUTS2, AZGP1, BAG1, BAG3, BHLHE41, BIK, BMP2, C1QA, C3AR1, CA2,
CAV1, CAV2, CCL4, CCN1, CCN2, CCNL1, CD14, CD177, CD55, CDA, CDC34, CDS1, CDV3, CEACAM6, CHAC1, CITED2, CLC, CLCA4, CLDN4, CLDN7, CLIC5, COL16A1, CRABP2, CRK, CRYAB,
CST1, CTSZ, CXCL10, CXCL8, CYP4B1, DDX21, DDX3X, DLC1, DLG5, DNAJA1, DOCK9, DSP, DSTN, EFNA1, EGFL6, EGR1, EIF5, EIF5A, ELF4, ELL2, EMP1, EPB41L4B, EPCAM, EPS8L2, ESRP1,
EXPH5, EZR, FADS3, FCGBP, FOSB, FTH1, G0S2, GAB2, GABRE, GADD45A, GCNT3, GLUL, GPRC5A, GPX3, GSN, HACD3, HBEGF, HEATR1, HECA, HLA-DQA1, HMOX1, HSPA1A, HSPA4L, HSPA5, HSPA6,
HSPA9, IER5, IFT57, INAVA, INSR, IRF1, IRS2, ITGA6, ITGAM, JAK1, JMJD6, KIF5B, KLF5, KLF6, KLK10, KLK5, KLK6, KLK7, KLK8, KPNA4, KRT15, KRT19, KRT23, LAMB3, LCN2,
LITAF, LTB, MAP7, MAP7D1, MAPK13, MCL1, MGLL, MMP3, MMP9, MYC, MYO1B, MYOF, NBPF10, NFATC3, NFE2L2, NFKBIA, NPIPB3, NR4A2, NT5C2, NXN, OGA, OLFML2A, OSBPL2, PDZD2, PEG10,
PELI1, PERP, PFKFB3, PGGHG, PLEKHM1, PLK2, PLXDC1, PMAIP1, POU2AF1, PPFIBP2, PPL, PPP1R15A, PPP2CB, PRNP, PSAP, PTBP3, PTCH1, RAB7A, RBM34, RBMS1, RELB, RGCC, RGS16, RHOBTB3, RIPK4,
RND3, RTN2, RTN4, S100A14, S100A8, S100A9, S100P, SC5D, SCARB2, SCNN1A, SCUBE2, SELENBP1, SERINC1, SERPINA5, SERPINB2, SERPINB5, SGK1, SIK1, SLC12A2, SLC1A3, SLC31A2, SLC38A1, SLC39A8, SLC7A11, SLC7A5,
SLPI, SNAI2, SNX13, SOD2, SOWAHC, SOX4, SPINT1, SPOCK2, SS18, STC2, TACSTD2, TARP, TCN1, TFAP2C, TFRC, TGFA, TIMP3, TIPARP, TM9SF3, TMBIM1, TMPRSS2, TMPRSS4, TNFRSF21, TNFSF10, TPBG,
TPD52, TPM4, TRAM1, TRIB3, TRIM29, TUBA4A, TUFT1, TWIST1, VAMP8, VPS37B, WAC, YAP1, YIPF3, YME1L1, ZBED2, ZC3H12A, ZNF395, ZNF91

Down-regulated or lower (244):
ECI2, HOXC10, DET1, HMG20B, DUSP22, LSM1, HAL, ALDH9A1, POLG2, NUDT11, POLE2, COMMD8, KIF15, LMO3, HSDL2, UGT2B28, SLC47A1, PCYOX1L, OLFM1, THYN1, BBS10, LBR, P4HA1, INSIG1, GPC4,
RAMP1, DCXR, CNOT4, DIRAS3, NSL1, AK4, CDCA4, NME4, EIF2D, AQP1, VPS35, PLA1A, MFAP3L, SNX11, OAS2, CD302, AQP4, GSTT2, RMI1, ACE2, MT1HL1, MAGED1, LY86, AKAP7, MT1G,
DEFA5, PRDX4, SPARC, CPS1, VCAN, SUB1, SETMAR, HNMT, IGFBP1, DDIT4, DDHD2, TMEM47, TUBA1A, MGP, GSAP, GALNT1, PLN, EMX2, PLAT, SRPX, CTSO, SMARCA1, RGS4, LRIF1, UGT2A3,
NQO2, CXCL14, CDH2, FLOT2, HMMR, TXNIP, ESD, HMGB3, NTS, GTF3A, TCEAL1, AKR7A2, CHEK2, PLK1, NRGN, DNMT3A, LRRC17, RPS6KC1, LEPR, SLCO4C1, PRKCA, SLC25A15, MYRIP, GSDME, SPOCK1,
PAH, AOX1, SLC37A4, PITPNC1, DDX3Y, CCNF, INPP5F, ANGEL2, F8, DPYD, TGM2, HADH, RNASEH2A, GCA, IFI6, LAGE3, AKR1C3, ATP5MC1, CD200, ITGB3BP, VRK3, SIVA1, RDH11, TFEC, MRPS11,
MMRN1, USP7, SERPINE2, ALDH1A2, NETO2, ACOT9, SUV39H1, TLR4, ERLIN2, BNIP3, MYH11, SRGN, EAPP, CD36, PIR, PRPS2, NUDT1, CDC20, DLGAP5, TXNDC9, PCP4, CRYL1, KCNMB1, GATM, FADS1,
MPHOSPH9, MAP2K5, PMEL, NNMT, TYRP1, GSTO1, PBLD, VEGFC, ENO2, DYRK4, SACS, SLC2A4RG, CPVL, COPS7A, NIT2, EIF1AY, CETN2, PCOLCE2, SLC3A1, CRIP2, SCRG1, SERPINB6, VRK1, CADPS2, IMPDH2,
ZNF226, MCUB, CIAO3, HPF1, PLPBP, ANXA5, VDAC3, SORBS2, MT2A, ANPEP, TSPAN12, HBB, HILPDA, DPYSL2, SMS, ATP5MC2, L1TD1, ENO1, PRDX3, SAXO6, CCL21, GLUD1, TFPI, CPQ, REG3A,
ACAT2, CD1D, LTA4H, ATP8A1, SAP30, ZBED8, NAP1L3, BCHE, MT1H, APOC2, MLH1, DEPP1, TIPRL, TMEM38B, SLC17A3, ACSL4, SCML1, SELENOW, CBR4, RPS4Y1, APOO, SNCA, ABHD10, TEX30, HERC5,
ELOVL6, WASHC3, KDM5D, ASH2L, FKBP3, ANO10, ADH1B, RPA3, KCNJ16, IL33, HSD17B4, TMX4, CNN1, UGT2B15, BIRC5, ALCAM, PTX3, BNIP3L, FASN
